MYB (DataSet_03_172)
Homo sapiens, KnockTF

Method: differential expression after knockdown or knockout of a transcription factor or cofactor; direction is not given

Most changed genes, in the source's order (499):
SYT4, TRIM51, PTPMT1, H2AC6, CCND3, TRIM48, PPIB, CAMK2N1, H2BC11, TOMM20, ITM2A, SLC9D1, ARG2, LOC723972, LMNB1, HYOU1, EID2, DDX18, DDX10, LOC644936, CALU, UGT2B15, NPY, GSE1, CDS1,
RASEF, GRHL2, HNRNPA3, PEG3, HEBP1, HNRNPA3P1, UHMK1, TAF9, SORD, PRKD1, SESN1, HNRNPL, BEGAIN, CIRBP, TMEM14A, PIP4K2A, ANP32A, LOC440040, VGLL4, ARPC3, LZTFL1, TAPT1, MT1F, BARD1, TRA2A,
CBX5, ADAM7, NBEAP1, NRIP1, GNG10, TAF15, VWF, TEX2, SNORD80, RALYL, HMGCS2, PPP3CB, KLK3, NKIRAS1, ZNG1C, KRT10, SNORA67, ZNF148, STX12, RAD54L2, SPIRE1, FSCN1, TARP, MYB, PDCD6,
COG2, PABPN1, LOC257396, BTG1, THRAP3, ADAM9, SETBP1, RSL24D1, OSTC, PGAM1, TMEFF2, NUCB2, MAOA, TMEM63B, SLC30A4, TRPM4, RPRD1A, SURF4, MRPL20, ARFGEF3, TMEM184B, RSPRY1, H3C10, GEMIN2, NUDCD2,
AP1S1, PSMC4, KLHL9, HOOK1, LMOD3, TRUB1, JAG1, ZYG11B, ZNF121, POLR2J2, LENG9, MIEF1, RUMY2, ZNF12, PYCR2, IL1RAPL1, S100A10, FLOT2, TMSB10, TXN, SNAPC5, PLIN5, HNRNPH1, ZBTB48, NEDD4L,
POLR3F, SLC31A1, EIF5B, SHROOM4, HMGB2, NSMF, ANP32CP, INTS2, SMIM11, ST13, MED4, CDC50A, CBX1, TM4SF1, CUL1, ZNF573, AIDA, ANG, CLDN7, TBL2, HMGCS1, TBL1XR1, STT3B, COX7B2, SNORD16,
CSTB, ZNF264, ZNG1E, MPHOSPH6, RAVER2, RBPMS2, LRP11, GAGE8, DUSP19, SNORA70, CPNE3, FAR1, MKLN1, BBX, E2F2, DDX3Y, ZNF91, ZBTB33, ZNF827, ACIN1, FEM1C, TRIM44, SOX8, DYNC2I2, TLK1,
CHD9, ZNF562, EIF2B5, ACP3, RPL26, TOMM5, FAM156B, INTS3, MORN2, GNPNAT1, HSD17B7, H2AX, UBE2J1, CDK2, MAP2K4, XBP1, SCAF4, NFIB, LOC653566, HERC3, COX5B, SLC35G1, B3GNT1, PFKFB4, RHOB,
CAMSAP2, AGO2, FAM32A, USP24, H4C14, VEZF1, PSMC3IP, DCAF10, LRPPRC, QRFPR, DDIT4L, CDK2AP1, RPL10A, SLC16A6, APPL2, MCRIP2, FYRD1, RIDA, SNURF, H3C7, H4C15, DHX32, LCP1, UBLCP1, GPHRA,
RPL29, ESRRA, ITPK1, SLC35B2, CD9, CHFR, NMU, TBC1D10B, MXD4, LOC729082, DCAF16, LOC145837, PRR11, GAGE12D, NEK6, H4C8, PCM1, ATMIN, SEM1, GPHRB, PIPSL, TPRKB, MTAP, NARS1, CETN3,
ZNF20, RNFT1, PIK3R2, POLR2C, RPS6KB1, ARF4, DENND4C, RBM15, ZFP82, PRKACB, CMC1, BCKDK, GTF2F1, PLSCR3, ANAPC5, ZNF85, DYNLRB1, LRRFIP1, IPO11, IP6K2, SLC38A2, ID1, ZNF559, ERGIC2, STIM1,
PRDX2, MRM3, RNASE4, ACO1, WASF3, LRRC58, TGFBR3, METTL5, THOC7, FSTL1, NAA38, CBX7, SEMA6A, CD46, RABL3, THOC5, FOXJ3, JARID2, SLC5A8, PTGER4, TCEAL8, PTAR1, MRPS33, RPS2, STMN3,
DBI, IPO7, NCAPD3, MBD4, ZNF256, GBF1, SLC30A7, NPIPA1, TOP2B, TCEA1, CTDSPL, UBE2T, BLMH, SPAG7, CALR, TMEM106A, TSPYL1, PRSS8, FLJ25363, INTS9, RPLP0, ZNF433, CDH1, STT3A, ABHD10,
QARS, ZNF613, PEDS1-UBE2V1, SERBP1, MAGOH, RAB25, CCDC125, ALDOC, STRBP, COX7B, CCT5, KIF3B, RPL26L1, GRSF1, POLR2A, SMARCD2, PTGR1, HADHA, HNRNPM, TGDS, MAGT1, MAD2L1, MIR586, SLC35B4, BLZF1,
CEBPA, ZNF791, VCY1B, SNORA40, LYPLAL1, BTBD1, HNRNPU, EFNA5, SNORD36A, VAMP8, STX19, SNORD96A, IFITM2, SLC33A1, OSTF1, CYP11A1, UFM1, RPL23AP7, ERP29, ARPP19, TSPAN13, GPR137B, SNORA61, ODAM, SNORD65,
EEF1G, GK5, TDP1, TPP1, TRIAP1, CKS2, PPP4R1, TCTN1, GTF2H2, CENPF, DVL3, FOXM1, APIP, SLC30A9, ISY1, KLF9, RNASET2, POLR3B, GGH, H3C14, TOMM34, GAGE12F, ZNF653, RAB10, KLK2,
PMPCA, HSBP1, WDR1, H4C5, RPS21, YPEL5, TOP3B, NME1-NME2, BTG3, SRP19, BLOC1S1, PTTG1, ZNF532, CSPG5, TMEM181, CHMP5, PHLDB1, GEMIN8, FTL, SDHD, COX6B1, PPP1CB, ERCC5, EIF4EBP2, RYBP,
NDUFA12, RPL36AL, NRBF2, ARL6IP1, TMED3, LBR, LOC388588, PUF60, MRPL34, PIGQ, WBP1, ZNF792, TIPIN, GAGE2E, H1-10, GOT2, EPM2AIP1, CCNI, PHIP, M6PR, LOC147804, SNX5, NT5C2, SEC24D, DCTN2,
MIPEP, GAL, STAG3L3, SLMAP, CTSD, HNRNPA1, BSCL2, LOC100130932, SIGMAR1, PPP1R21, NCOA4, NBR2, SLC35D2, ATIC, MRPL47, BNIP3L, SLITRK3, ID3, CFAP97, KLC1, MALL, MRPL12, SPIN1, COX17, PATE3,
CAMKK2, MIR130A, GNPDA1, NUBPL, ZFYVE21, TUBA1A, SOX4, CSNK2A1, NDUFV1, IFT20, UBA3, RPL30, DHRS13, ESCO2, WASL, TC2N, B9D2, RAD51AP1, FOXN2, FGFRL1, WDR43, RHOBTB3, KIF20B, SIPA1L2
